Organism: Homo sapiens
Source: Enrichr library Sciplex Drug Perturbation Signatures 2025
Set type: genes differentially expressed after treatment with a drug or compound
Resource: https://jaspar.elixir.no/

Up-regulated or higher (496):
SLC39A6, RAD54L2, ASF1B, ZMIZ1, TOM1L1, ADSS2, TM9SF3, RPS16, LSM14A, SYNPO2, VKORC1L1, NINL, FXYD3, CNNM2, THSD4, HUWE1, SLC9A2, G2E3, ARHGAP26, CREB3L4, ACOX1, CTTNBP2NL, DOCK4, FZR1, RHPN2,
FAF2, IRX2, ITPRID2, RAB33B, RHOBTB3, LDLR, RAPH1, PPP1R13B, RTN3, TUBA1C, CCNB1IP1, CUEDC1, TUFT1, GNB5, FN1, GNAI2, TCF7L1, JUN, PGPEP1, KLHDC10, PRDX2, COX4I1, LIN9, HSPBP1, MSI2,
RPL35, ZDHHC7, NRCAM, NRF1, YTHDF1, VPS45, TBC1D9, PRKCE, PPIB, LOC102724023, SAMD15, RPS11, SHISA9, UBE2E1, FOXRED2, PTRH2, KDM2B, COG5, ATXN2, IKBKB, CEMIP2, BRWD1, SIK3, YY1, NDUFB9,
KIF5B, SKA2, ATP5F1D, PALLD, NEK7, GNPTAB, TMEM64, LARGE1, EPB41L5, ATP5F1A, WDR20, CNIH1, ILRUN, SEC63, TFAP2C, RABGAP1L, TCEA1, TXNIP, COL5A1, FAM107B, TNRC18, BAZ2B, MKLN1, TRIM37, DENND4C,
TAB2, TRIM26, IFI27, TPI1, RARA, HSPB1, PGR, CLIP1, PER2, HMGCR, SPINT2, GPR137C, MPHOSPH9, NFATC2IP, IPO4, PPM1D, MLPH, MED14, DSCAM, IGFBP5, SH3D19, TTC6, MBNL3, DDX46, MESD,
ESR1, SETD2, DRAM1, MSH3, BRF1, R3HDM1, DNAJB6, YWHAZ, FLNB, TMPRSS4, WWOX, RAB3GAP1, MACROD2, ELOVL5, ATP1B1, SAMD8, CAMKMT, QRICH1, UBXN7, RAB7A, RPS6KB1, H2BC5, ALCAM, COX5B, KLHL4,
GMCL1, PARD6B, MRPS18B, ELP2, SENP5, INPP4B, OSGIN2, FBXO34, GALNT15, LRIF1, TRPS1, VCL, KIF16B, SPATS2, RACK1, NEDD9, KDM5B, POM121, ST8SIA6, TRAFD1, BICD1, SUSD6, ZMYM2, SCAMP3, RPRD2,
MAPKAPK2, SSBP2, KRT8, BCL2L1, NCOA5, COG7, PANK3, FERMT2, ECD, GNGT1, SENP2, HEXA, TOP6BL, EEIG2, CYBA, TYW1, ADI1, LITAF, PDE8A, APLP2, PCED1B, TBC1D22A, SSH2, HERC4, ZFYVE1,
CACNG4, RBM47, SLC52A2, UGDH, ERC2, MYL6, MIDEAS, BUD31, RAP1B, TMEM150C, ABL2, MRTFA, SULF2, ERC1, DHCR24, AP2S1, BTG1, UFL1, WAC, HS6ST1, PLPP1, MALRD1, NOS1AP, USP34, STARD10,
SIPA1L1, LDHD, ZER1, KCTD20, DHTKD1, CDKN1B, PPDPF, SGMS1, TUBG1, DAAM1, RAD21, GPC6, ARPP19, SLC6A6, CCSER1, GMPS, DSTN, CDKAL1, DIAPH1, OS9, EAPP, TBL1XR1, MDGA2, STIL, FHIT,
PFN1, UBE2D2, NRG3, ARL15, STC2, ATXN3, GNA12, POLA1, ZHX3, NSMAF, ATP8B1, CADM1, CCZ1B, CALCR, MB21D2, SMG5, KXD1, UBQLN1, MAP3K14, PTMS, TRIM24, MYH9, RPL23, ATP6V0B, LGALS3,
MYSM1, UBL4A, UBR4, TRAPPC1, POGZ, ZDHHC12, GNB1, VPS53, VMP1, PHPT1, CRY1, SLC12A2, NXNL2, UBE2H, ECHS1, MAVS, GINS1, ULK1, VPS72, CLIC4, HELLS, MAPK8IP3, UBAP2L, SLC24A3, COL4A5,
ARID4B, EPHA7, IFT43, SAPCD2, SCARB1, HIVEP3, SLTM, HOMER1, CRIP2, FGF12, CEP89, KRT19, ITPKC, TPM4, SINHCAF, ARRB1, RXYLT1, ARID2, TUBD1, KIAA1958, AHCTF1, RTF1, MED13, ETF1, TRERF1,
CLPTM1, GREB1L, RALGAPA2, YAP1, CST3, RAB3D, RNASE12, SLC25A36, ZSWIM6, MUSK, ZMYM5, ZNF782, SPTSSB, PCMTD1, RB1, FAM168B, ARMH4, RBM6, GAPVD1, CEP128, STAU2, TSPAN15, FAU, DTNA, ARL3,
ZC3H7A, LGALS3BP, PITPNC1, LOC112694756, FNBP1, NECAB1, CAMSAP2, RGS6, CAND1, LUC7L, STX16, ADNP, SPTBN1, ROCK2, SFXN1, HNRNPU, RPS29, DPY30, HACD2, BCAP29, STAU1, LYSMD3, ARHGAP18, ZDHHC17, PTPN13,
SCUBE2, PLCXD3, FBXW8, ZNF236, RERE, TPM1, PTPRA, ELAPOR1, FRS2, WDR44, MPHOSPH8, MYO5C, SORT1, PAWR, MAP2K2, MLXIP, ADAMTS19, SLC38A10, SPTAN1, FAM222B, ZNF217, ABHD11, DICER1, MACF1, GPRC5A,
SP3, BMPR2, SRP54, BMPR1A, MRM2, LEPROT, GLCCI1, GDE1, TRIO, DST, MREG, DIAPH2, MECP2, NR6A1, CEP104, MAP3K1, PPIF, EIF5, ABCC5, PLOD2, CSPP1, DOCK5, MCM9, BCAS3, WIPF2,
ANXA2, PACS1, ANKRD50, SPPL2A, BACE1, KIF1B, B4GALT1, PRDX1, PERP, ACTN4, ASAP2, UBE2R2, PSEN1, ELF2, L2HGDH, ENO1, NAV1, ADAM17, USP42, ATP8A2, TANC2, SYNGR2, ERBB4, HIVEP2, MYOF,
PAN3, VASP, TRIM28, CAV1, ZBTB42, LRP1B, RAB10, SUCO, UBE2B, PTPN12, DAPK3, RABEP1, HECTD2, PRKCSH, PTPRG, SH3BP5, ATXN1, SERINC5, PIK3R1, SPOPL, RPS5, IDS, RNASEH1, HECTD1, TAF3,
NEMF, UBN1, SH3BGRL, CD9, ARHGAP5, SRGAP1, SGPP1, TSLIG1, MARK3, NRBP1, TFF3, H2BC8, AAK1, SYTL4, SLC25A17, CELF1, KRCC1, DHCR7, PYGL, MPP2, KAT7

Down-regulated or lower (499):
ABAT, ABHD2, ABR, ACACA, ACBD6, ACSL3, ACTG1, ACTN1, ADARB1, ADCY1, ADIPOR2, AGAP1, AGO3, AGR2, AHNAK, AK1, AKAP13, AKAP9, AMZ1, ANAPC5, ANKIB1, ANKLE2, ANKRD11, ANKS1B, ANO10,
ANP32B, ANXA4, AP1G1, AP1S1, APBB2, APPBP2, ARHGAP10, ARHGAP24, ARHGEF12, ARPC2, ARSG, ASCC3, ASH1L, ASPM, ATAD2, ATAD2B, ATG4B, ATG7, ATP11A, ATP11C, ATP5F1B, ATP5MF, AURKA, AVL9, BAG1,
BASP1, BBX, BCAS2, BFAR, BLTP3A, BPTF, BRD2, BRIP1, BTBD9, BTN3A3, CA12, CA4, CACUL1, CALR, CALU, CANX, CAPZB, CBFA2T3, CBX5, CCDC125, CCDC47, CCND1, CCNT1, CCT3, CD24,
CD2AP, CDC123, CDC50A, CDYL, CELSR2, CFAP44, CFDP1, CHD7, CHD8, CHD9, CHURC1, CKAP5, CLDN7, CLTC, CMIP, CMYA5, CNKSR3, COA1, COX15, COX19, COX6A1, COX6C, CSDE1, CTBP2, CTNNA1,
CTSD, CUL3, CUTA, CUX1, CYFIP1, DAD1, DBNDD1, DCAF7, DCDC2, DDOST, DDX6, DECR1, DENND5B, DLG1, DNAJC11, DNASE2, DPH6, DSPP, DTD1, DUT, DYNC1H1, DYNLL2, EARS2, ECPAS, EDRF1,
EEA1, EEF2K, EIF2AK2, EIF2S3, EIF4G1, ELOVL6, EMCN, EMP2, ENOSF1, EP400, EPHA4, ERGIC2, ESRP1, ESYT1, EVL, EWSR1, EXOC4, EXOC6B, EXT1, FAM120A, FAM168A, FANCI, FCHO2, FKBP8, FLNA,
FMN1, FOXK1, FREM2, FRYL, FTSJ3, FUBP3, GALNT10, GALNT2, GALNT3, GALNT6, GANAB, GAPDH, GAREM1, GAS2L3, GATAD2B, GEMIN5, GFRA1, GLG1, GLO1, GMDS, GNA14, GNAQ, GNB2, GNPDA1, GOLGA2,
GON4L, GPATCH8, GPHN, GREB1, GSE1, H2AJ, H3-3B, HACD3, HDAC4, HDLBP, HELZ2, HMCN1, HMOX2, HNRNPA1, HNRNPC, HP1BP3, HSF1, HSP90AA1, HSPD1, IDH2, IFI6, IGF1R, IGFBP4, IGSF3, ILF3,
IMMP2L, INO80D, IP6K1, IQANK1, IQGAP1, ITGA2, ITGAV, ITGB1, ITGB4, IVD, JARID2, JMJD1C, KAT6B, KCNK6, KDELR2, KIAA0319L, KLHL20, KMT2C, KMT5B, KNOP1, KPNA6, KYNU, LARP1, LARP1B, LCOR,
LLGL2, LONP2, LPP, LRBA, LRPPRC, LRR1, LRRFIP1, LYPD6, MACROD1, MAGT1, MAP2K5, MAPK14, MAST4, MBTPS1, MED27, MEF2A, MGMT, MIB1, MICAL3, MKI67, MLLT10, MON2, MTA3, MTDH, MTHFD1L,
MYADM, MYO1D, MYO6, MYO9A, MZT2B, N4BP2L2, NAALADL2, NBAS, NCAPD2, NCKAP5, NCOA2, NDUFS1, NEBL, NELFCD, NFIB, NHSL1, NIPBL, NOP58, NOTCH2, NPC2, NPLOC4, NRIP1, NRP1, NT5C2, NUCKS1,
NUP214, NUP98, ODR4, OGA, OXSR1, PABPC1, PARD3, PBX1, PBX3, PCNP, PCNX1, PCNX2, PCSK6, PCYOX1, PDXK, PFKP, PGRMC2, PHACTR4, PHB1, PHIP, PIAS2, PIEZO1, PIP4K2A, PLCB1, PLCB4,
PLXNA4, PMEPA1, POTEF, PPM1G, PPM1H, PPP6R3, PRKAR2A, PRKCA, PRKCH, PRKD2, PRP4K, PRR11, PRRC2B, PSMC5, PSME4, PSPC1, PTBP3, PTGES2, PTGFRN, PTK2, PTPN1, PTPRJ, PUS7, PXDN, R3HCC1L,
RAB22A, RABL6, RALY, RANBP9, RASAL2, RBBP4, RBBP6, RBM14-RBM4, RBPMS, RC3H1, RCL1, RCOR1, RECQL, RFWD3, RFX7, RIMS2, RIOK3, RMND5B, RNASE1, RNF103-CHMP3, RNF121, RNF130, RNF213, RNF38, RPL12,
RPL14, RPL15, RPL21, RPL28, RPL3, RPL30, RPL31, RPL36A, RPL5, RPL8, RPLP0, RPLP1, RPN1, RPS12, RPS14, RPS17, RPS18, RPS2, RPS27A, RPS28, RPS4X, RPS6, RPS7, RPS8, RRBP1,
RREB1, RSL1D1, RSRC1, RTN4, RUNX1, RXRA, S100A10, SAE1, SCAF8, SCAI, SEC11A, SEC31A, SEMA3C, SEMA4B, SENP6, SEPTIN6, SEPTIN9, SERINC3, SETD3, SFPQ, SH3BGRL3, SIDT1, SIN3A, SLC35E3, SLC38A1,
SLC4A10, SLC7A2, SLC9A7, SLC9A8, SLX4IP, SMARCC2, SMC4, SMIM14, SNRNP70, SNRPD3, SNU13, SNX29, SOS2, SPIDR, SQLE, SREBF2, STAT1, STK24, STRBP, STRN3, SUCLG2, SYTL2, TAF1D, TAMM41, TAOK1,
TAOK3, TBC1D5, TCF25, TCF7L2, TET2, TEX2, TFF1, TGFB2, THOC7, TJP1, TM7SF2, TMCC1, TMED3, TMED4, TMEM33, TMEM87B, TMOD3, TMSB10, TNK2, TOMM20, TOP1, TOP2A, TPR, TPX2, TRA2A,
TRAPPC9, TRIM14, TRIOBP, TRIP12, TRPM7, TSEN2, TTC27, TTC28, TTC3, TUBA1B, TUG1, UBAP2, UBE2G2, UBR3, UBR5, UBTF, UBXN4, UGGT2, UPF2, USP25, USP32, USP40, USP48, USP9X, UTRN,
VAPA, VAV2, VCP, VGLL4, VPS13A, VSIG10, VTA1, WASF2, WDFY3, WNK1, XPO6, XRN2, YLPM1, YWHAE, ZC3H18, ZC3HAV1, ZFAND3, ZKSCAN1, ZMYND8, ZNF12, ZNF37A, ZNF429, ZNF609, ZNRF1

Gene list: MCF7 PJ34 100NM 24H
